Gene list: Dhori Virus_24Hour_20090954_GSE17400
Species: Homo sapiens
Database: Harmonizome dataset GEO Signatures of Differentially Expressed Genes for Viral Infections
Study: GSE17400
Link: http://www.ncbi.nlm.nih.gov/geo/query/acc.cgi?acc=GSE17400
Set type: virus perturbation
Association: gene-virus associations by differential expression of gene following viral infection
Measurement: gene expression by microarray

Increased expression (300):
RPTOR, HEY2, PDCD6, PRP4K, TXNDC9, SLIT1, PLSCR1, SPATA6L, METTL17, LOC400622, S100A10, COX4I1, CAPN8, PPP2R2A, POLR1F, TM4SF4, STYK1, TMEM106A, ZFAND5, FAP, KIAA0040, GPHRA, AKAP11, PIGA, EFHC1,
IRS1, LOC440434, LINS1, STARD4, ANKRA2, MRPL47, RBM39, SNX1, TMEM60, RFK, SIRPG, FAM117A, CEP70, PHTF2, PACRG-AS1, DDX11, NACA, GLMN, S100A9, PCGF5, SUCO, ANKFY1, ZNF532, TAF1C, NTM,
DDX39B, TUBE1, TRMT10C, CD44, NEUROD4, SNRNP70, KCTD6, ALDH1A3, AMT, ZNF329, RALB, ZNF141, AMACR, RRP36, RBM7, SLC25A46, MC1R, TMEM74, MARCHF5, CREBZF, ACOT9, RC3H1, RPS24, CLIP3, PEAR1,
GARIN1B, CCDC150, GPR75, FAS, ZRANB2, SRSF3, RPL17, NUDCD1, ZNF740, MIR22HG, LOC100129461, AHSA2P, PTPN12, LOC100507165, PCED1A, LOC100506675, TIMM17A, HLA-DQB2, MIR155HG, COMMD10, INSIG2, CYB5R1, EAF2, SP100, IRF9,
UBR2, KRTAP5-9, B3GNT2, RNF34, ENPP3, MFNG, MAGEA6, DVL3, HERC6, ZNF146, PNN, SNHG1, PSMA3, TMEM252, RBBP6, CLEC7A, NCOA2, HNRNPA1, RIC8A, SHTN1, UAP1, PLXNA3, TIA1, CD74, TUBA1C,
TMPO, SLC5A3, RAB8B, TRIM26, OGT, ORMDL1, CD163L1, HYAL4, TRAFD1, ALG13, PDCD10, PAN3, CCNL2, ELOVL7, HMGN5, C17orf67, CALHM6, LRIF1, FGF2, UBLCP1, YWHAZ, HEMK2, KCNMB2, WHRN, FMN2,
KPNA1, ADAM9, DHX34, PIGCP1, RPL41, RGPD5, SMC4, CNOT6, MTMR11, H2AJ, GCA, ZBTB2, MALT1, CD58, DIMT1, SLC43A3, NUP160, CFL1, CCNT2, TEX30, MRPL22, TCEAL1, LOC100287576, MTA1, RAPGEF3,
MEF2A, APOBEC3G, SUMO1, LGALS8, GABRR1, TM4SF1, ZDHHC21, WASHC2A, ATP5PO, SLC35A1, TRIM34, FASTKD2, EIF4A1, RPS29, NHLRC3, PRKCH, NAT10, TBX10, CLINT1, THTPA, AP3M2, ITGAV, ACTR6, PARP11, WASH3P,
SLC25A37, MBNL2, TRIM69, IFIT5, HECTD2, ANGPTL2, FKBP5, LIF, LOC401320, ADGRF4, PPP1R3B, ARL6IP6, TRMT5, SULT1A1, U2AF1L4, EIF1AD, ERI2, SPATA31A7, H2AC25, PIN4, FKBP11, SEMA6B, CPSF7, PFDN4, DNTTIP2,
PPP6C, ZNF880, PRUNE2, HEATR3, IST1, SLF2, NUP42, NSMCE4A, SLC30A6, ZFAND1, ORC2, ZNF700, MTRR, KYNU, SYT7, KCNT1, RBBP8, PLA2G6, MYOF, MYO15B, RPL27, RBM23, CCKAR, AHI1, MSL3,
PDZD2, DNAJC5G, EFCAB7, ZNF596, NDUFA10, TMEM161B, MBD6, ZBED11, MED28, PANK2, ASZ1, DYNC1LI1, PRR22, SLC2A8, HMGN3, CCR3, MTF2, AZI2, PTCD3, MFSD8, HCCS, RIMKLB, EFNA2, DOCK1, BTN2A1,
MT1E, PLK2, CPT1B, DNAH1, TSNAX, AVIL, NDUFB1, SLC10A5, ATG3, C9orf72, RHOC, JARID2, UNC119, E2F3, URI1, DUSP12, C2CD2L, SH3BGR, FAM86B3P, PGS1, MIER3, UBR5, BAIAP2, RBM18, USP15

Decreased expression (300):
YWHAG, GLIS3, TAF6L, ELOA, NOBOX, ERC1, FAAH2, IFFO1, SSPN, DTHD1, WNK1, SHROOM2, WASHC5, EP400, DSEL, MEIS2, SVEP1, LOC100288860, WIPI2, SMG1, STK4, SLC60A2, POTEKP, RUFY3, SLC5A12,
CHD4, SLC39A5, SYNJ2, RPS16P5, LIAT1, SRPX, CYB5D2, PLEKHA5, ARHGEF40, TBC1D24, DACH2, DELE1, EIF4ENIF1, ADNP, G3BP1, C5orf24, LTN1, FGFR1, CABLES2, AMIGO1, QPRT, DPYSL5, RHOBTB2, MAPK1IP1L, EPHB1,
GLG1, FAM85A, TRMO, NKX2-5, SLC66A3, HP1BP3, ALPG, NUMBL, ZMYND8, ZC3H10, ZNF609, CLCN5, C10orf95, ACTB, MPHOSPH9, CRMA, GSE1, CHST1, DCAF1, LRP12, CUX1, TYSND1, SCNM1, SERINC5, SYDE1,
LCMT2, MGA, PCK1, NEK1, ZKSCAN2, TRMT2B, SUSD1, EIF3A, P3H2, FILIP1L, FANCG, ZNF221, SYNRG, PCDHB10, UGGT1, HELB, SEMA6A, AHNAK2, HELLS, HAPLN4, HOXD4, TOB2, SIPA1L3, BMERB1, DIXDC1,
AFAP1-AS1, TNRC6B, KRAS, ONECUT2, CADM2, FARP2, ZNF510, HINT3, PLEKHH2, CRABP1, RTN4, FOXN4, OR6W1P, FBXL18, ZNF805, LOC340085, MON2, FEM1A, SMAD5, TTLL1, KLF8, LMCD1, ADRA1A, LRBA, ACTG1,
MRPS5, EFNA5, ENAH, PIK3CD, NUP58, NIPBL, TREML2, FKRP, VSIG10, CKAP4, ARHGAP42, DIPK1A, FARP1, NDUFS1, SSH1, VIM, RAPGEF4, HECTD1, PON3, POGK, CALR3, MSH3, IL7R, SKIL, TPPP3,
KIAA1143, RAB36, GPR180, SIPA1L1, RPN2, SYTL3, TCF25, CRIM1, RHOQ, MAP1B, ATP2B1, FCGR2C, AMBP, GNG4, SIM2, EPPK1, BAX, RPL23A, ITFG2, DOCK9, PCNX1, ASB16-AS1, ALKBH5, SMURF1, MIB1,
MAP6D1, POLD1, FAM171B, ELMO2, SNX27, ZNF157, GNL3L, WDFY1, TSKU, FHIP2A, RETN, IFT38, SLC46A1, COX15, GTF3C4, VAV1, SYNE2, GIT2, MED13, BBS9, CDKAL1, TCP11L1, EEF1AKMT3, RNF141, MAP3K9,
RHOBTB3, UBE2R2, TSSK2, PTH2, GSDME, CPT1A, SLC13A5, LETM2, MARCKS, LINC00477, GPATCH8, ICOSLG, PPP2R5E, SRGAP1, TSNARE1, LINC00473, UBE2H, CSDE1, ZBED1, MYO1D, SEPTIN11, THEM5, PTGES, NCBP3, PTPRC,
RPL13, PPM1A, POLH, PCYOX1, AKAP13, ZNF783, PMCH, SF3B3, LOC100505664, AIRE, DAG1, DENND2D, ALDH3A2, AOPEP, PLEKHF1, PCDHGA8, ABCC10, FBRSL1, MR1, TBC1D8, INPP4A, SPPL3, DIAPH1, FYCO1, FAM131C,
CACNA2D3, PRRC1, CMIP, RHPN1-AS1, ADAM23, IKZF4, KLHDC7A, BMAL1, PEX11B, GALNT11, CSPG5, RPLP0, KBTBD11, FAM111B, G6PC2, PLD4, SH3BP2, USP51, LUZP1, LTBP1, MDM2, SRRD, B4GALT3, EIF2B2, NAV2,
ATRX, KICS2, ZBED6, CEP43, KAT6A, VWF, FLJ42627, MBNL3, MYO10, EMB, DLG5, RXFP3, KIF3A, IKZF2, SLC25A29, MMS19, PCM1, SPTLC2, RPL13P5, CEP104, LUC7L2, ALMS1, CDC42BPA, CLSTN1, RPL37A
